Set: A549 MOTESANIB DIPHOSPHATE 100NM 24H
Species: Homo sapiens
Database: Enrichr library Sciplex Drug Perturbation Signatures 2025
Set type: genes differentially expressed after treatment with a drug or compound
Resource: https://jaspar.elixir.no/

Up-regulated or higher (498):
MCM7, CALR, RAD51B, BRCA1, USP47, MUC5AC, IGF2BP3, GCLC, CUL1, EEA1, KIAA0586, FOXN2, RAD23B, FTL, NCAPD2, TAC4, NRP2, NAA20, KDM5A, FANCI, PM20D1, ANO6, RPLP1, FLOT1, SEPTIN9,
TEAD1, SEPTIN11, SCARB1, PTK2, PCDH9, KPNA2, RPS29, AKR1C3, INVS, QARS1, DOCK9, SLIT3, SHLD1, RSF1, CRK, MNAT1, CCDC138, PRR11, TXNRD1, PKN2, TOP2A, SMIM44, RARB, CENPK, ADGRG6,
CBX3, ZFAND3, HIVEP1, KIF18B, DHX57, CANX, UBASH3B, PRRC2C, DDX56, MBD4, BCL7A, ZFR, HSP90AA1, AKR1B10, GRB2, MAP2K1, ASXL1, CLASP2, PLA2G4A, PRSS3, KDM6A, IPO5, RAP1GDS1, RBM26, RNF217,
EREG, BLTP2, HMGB1, CDC23, PPP3CA, MORC4, SOS1, ODR4, HNF1A, DHDDS, RHBDD3, ENTPD4, TFAP2A, DNAJC1, NOP58, NUMA1, SFXN1, RRP1B, DDX42, RALGAPA1, CPNE4, FER, SPTAN1, ATP1A4, EIF4E,
DIP2C, DHX15, PDIA6, TMPO, NFIB, NR2F6, USP8, EIF5AL1, BSG, CTDSPL2, FAM120A, DCBLD2, GTF3C1, ZNF430, FBXL5, RAB10, CENPE, MKI67, ANXA1, SRRM2, MFSD11, TET3, MLEC, SLC6A6, P3H4,
XPR1, NSRP1, HSPA8, MARK3, VPS72, HDGF, ORC4, MGST1, SYT1, AP1G1, KMT2C, TRIM56, PANK2, WIPF2, HSPBP1, NDUFS1, PRDX3, VPS45, MAP3K4, MBNL1, PAXIP1, ACTG1, CD151, NUP98, IPO9,
PSMB2, ASCC3, WWTR1, PCLAF, OGA, HNRNPU, TPCN1, CNOT10, SRGAP2C, AGFG1, GNPDA1, HUWE1, CCNJL, JPT1, DPYSL2, PCMT1, SLF2, WDHD1, COX8A, MARCKS, GRIPAP1, SHPRH, PRC1, RNPS1, ST8SIA4,
EPRS1, ARRB2, SKP1, EPB41L1, GAPDH, NUDCD3, CPPED1, RNASE3, ULK4, TCF20, PARPBP, EIF3B, CSNK1A1, SLC7A5, KDM2A, TLN1, WNT7B, HELLS, B4GALT5, MMS22L, SMAD3, MYO1E, GALNT10, POLR1A, POLA2,
PKP4, ZYG11B, SERINC1, LRBA, ELF2, NTRK3, DOCK1, RPS16, NSD3, DENR, SRGAP1, BCL2L12, XRRA1, PAK4, LRP11, KRT8, KRT18, CHLSN, RORA, CKAP4, SLC12A2, IGF2BP1, RPL7A, DCP1A, NAF1,
ATG5, GFM1, DNAJC3, KIF16B, RAPGEF1, CELSR1, PYGB, BASP1, DCAF7, C1S, CNOT1, CIP2A, CSNK2A2, KANSL2, BRAF, TUBA1B, EP300, ACACA, KIF4A, DAGLB, CLN6, FAM168A, ALDH3A1, PGRMC1, PIGO,
APRT, LAMP1, CLIP1, AGR2, ERGIC1, CSPP1, GYS1, BZW2, NUP133, KIF21A, SERBP1, PSMD14, VIRMA, PARN, TNPO2, GFOD1, AOPEP, NUP107, AAR2, IL6ST, TXNDC12, EEF2, MIS18BP1, CD109, BCAS3,
PKM, TALDO1, PDE4B, SLTM, CARHSP1, ACTN1, ATP11C, TBC1D5, RCC1L, ATAD1, SNRPD3, SRBD1, GABRB3, PPP6R3, RETREG3, GRIN2B, KDELR1, XPO6, FTH1, TGFB1, ANP32A, PTPN14, UBR4, CEP55, RPS2,
MARK2, ARHGAP11A, GINS1, WDR33, ZMYM4, CDK5RAP2, SNX27, DNAJC5, MED14, UTP4, NVL, FIGN, MAP4K3, RCOR1, HNRNPA3, MTR, MPRIP, HNRNPD, IGF1R, LARS1, NFATC3, SLC30A5, PRMT3, KPNB1, GNA13,
PRELID2, KIF14, TPI1, SPOPL, MZT2B, HACD2, EMP2, MYO1B, PBRM1, EBF1, GDI2, PRKDC, ECT2, SMG1, PPP4R1, PRPF8, ARHGAP32, LRP10, STAU2, SPATS2L, DCDC1, TMEM51, ZNF644, RRBP1, POLR2L,
FLNA, ZMYM5, PSD3, HMGXB4, VPS29, MSN, ZNF618, RTN3, ARGLU1, PMS2, RGS17, SPTBN1, ECPAS, RBPMS, NPLOC4, NUP160, TKT, RPL4, MFSD1, CUEDC1, ABCC2, EML4, ACVR1B, AATF, KATNIP,
CALM2, CENPF, RPS4X, CEP78, TPX2, ABHD12, PRRC2B, TNRC18, SLC6A4, NCKAP5, NRF1, PSMA3, PCM1, RPLP0, HMG20A, MAPK1, SNX14, SLC35B4, TVP23B, ATP2A2, NSMCE2, TUBB, IMMT, XRCC5, MED27,
DPY19L1, UNKL, THOC2, PLCE1, KIF23, MTMR9, ERLIN1, LDHA, HSP90B1, SEC61A2, ZNF106, PEMT, SNX12, KLHL36, UACA, SMYD3, SKA2, PARD3, SMARCA4, AP1S3, YIF1B, PIF1, IGBP1, RAP1GAP, ACLY,
CKAP5, ALG8, BRI3BP, ABTB3, NDFIP1, BUB1B, AHNAK2, EMP1, MBOAT1, NOTCH3, TMSB4X, SELENOI, RNF13, SPPL3, RPL36A, NTAQ1, WWC3, CYP20A1, WWOX, GLI2, HNRNPR, RPL32, GTSE1, PSMA5, QSER1,
HPCAL1, GCC2, KRT7, TBC1D4, ARHGAP11B, NT5C3A, ATXN7, KAT6B, PTPRS, UBE2G1, WASHC5, BTBD2, SCAF11, PEX13, TUBB4B, GTF2H3, ATP5MC3, LAMTOR2, PFN1, GPS2, KIF5B, CNTLN, FCHO2, FAM193B, RDX,
NCAPG2, YY1AP1, ACTN4, COBL, MRPS18B, CCT3, WWC1, RPL23A, KIF11, NPRL3, LIN9, TGOLN2, KLHL18, ASPM, KIF18A, VTI1A, UBE2K, RAD18, MGAT5, FLNB, EIF4G1, ZFAND5, CPLX2

Down-regulated or lower (499):
ABHD3, NAA25, ATP6V1A, FASN, MCU, TJP1, MPHOSPH10, LARP4, MACF1, PRPF6, TACC1, NRCAM, ARHGAP10, ERBB3, PLS3, CNNM2, ANKRD26, EXT1, RBM39, GPHN, PHGDH, CYP24A1, PAN3, EGR1, PDE8A,
HOOK3, TMEM135, TRAPPC9, CHGB, ZCCHC7, SOX4, SHANK2, ADCY9, PPP2CB, ARHGAP26, SEMA3C, ARIH1, PAPOLA, ATXN3, ACO2, RPS3, CLU, SETD5, PRPF3, ZHX2, ACBD6, ARHGAP5, IGF2BP2, THSD4, TTC7B,
RAB3B, CD44, ERC2, ATP2B1, EIF3K, KHDC4, MSI2, IFT81, NBEA, SLX4IP, SYAP1, QRICH1, LARGE1, TNPO1, MRTFB, ZNF655, FCHSD2, VMP1, UBA2, CNTN1, ADAMTS10, TMEM87B, TNFRSF10B, WDPCP, KANK1,
EHBP1, BMERB1, EIF4G3, DHCR7, REV3L, DST, NRIP1, ABI2, MAP3K14, CRLF3, MTUS1, ANXA4, BTBD7, PHF14, MCM4, STK24, CTSL, MYO5A, PKN1, DSCAML1, XIAP, ZZEF1, MORF4L1, MED13L, RNGTT,
ZNF652, ZNF254, NR4A2, RPL13A, FNDC3A, SMOX, SEPTIN6, CERS6, MIB1, TTC17, NCOA3, APP, SLC38A2, LNPEP, ARFGEF3, NCOR2, LITAF, PHB2, DOCK5, RAB11FIP3, GULP1, SKIL, SLA2, HMGCS1, CA12,
LPGAT1, ST6GAL2, WDR44, GSPT1, PRKRIP1, SLC38A1, DAPK1, CP, FBXL20, CFH, ABCC4, PTPN12, PRKD3, NFAT5, GOLGA4, FBXW7, SMC5, GALNT15, FAM222B, HSD17B12, RBFOX3, PTPRM, SMG6, TAF15, PLEKHM3,
RNF149, LARP1, NEMF, RCC2, RHPN2, IFT43, ZNF609, TSG101, POC1B, CLIP2, CYSTM1, SHLD2, PSEN1, ZMIZ1, SNX29, MVP, TTC39C, TMEM117, METAP2, TACC2, LGR4, KLF13, LIMCH1, TRAM1, TMC5,
GRAMD1B, UCHL1, WDR35, TRAP1, STIM1, WSB1, CDC42BPA, STOX2, PTPRJ, APBB2, PAFAH1B1, PIP5K1A, UBXN2A, SPRED2, CAMK2D, TLK2, ABCC3, DNAAF9, NCOA6, ARL15, SPNS1, GNE, OSGIN2, SLC39A11, RPAP2,
NSMCE1, CUX1, CTTN, MAP2K4, RIN2, LPP, STARD7, FDPS, ATP11A, LRMDA, TFPI, GOLGB1, BRWD3, ABR, FYCO1, SEMA4D, INPP4B, IARS2, COP1, PACS1, VASP, TECPR2, RAB11FIP1, CHST11, SOS2,
PSIP1, EPB41L5, LGSN, RARS1, EPAS1, CAPZA1, ACOT7, GSTP1, RIPK2, SLC22A23, FCGBP, TP63, MDM2, ARHGEF12, BAIAP2L1, NTN4, NPEPPS, SYNRG, RPL37, MRPL13, PNPT1, CDC42EP4, RNF213, RACK1, MFF,
ARHGEF28, DSG2, LRP12, PATJ, UBE2H, DDRGK1, FLVCR1, TBCA, FNDC3B, NIPBL, PLD3, RPL8, VRK3, NCOA2, RPS5, MAGED1, PARD3B, ZSWIM5, MYO5C, RAB1A, KTN1, RERE, ATP1B1, DNAAF5, RNF145,
CD2AP, SESTD1, WDFY2, CEACAM6, TRIP12, THSD7A, UBE3C, CNOT4, SEC24D, FOXP1, AKT3, RPS19, MYOF, M6PR, ASH1L, CLCN3, MED13, LRPPRC, ASAP2, FRY, ABL1, MYADM, SQSTM1, SOX13, BIRC6,
ARHGAP18, TRIO, ADAM10, IGFBP4, CTNNA1, CCND3, AVL9, TNRC6B, USP32, FNBP4, FN1, CUL3, MLXIP, PCDHB16, PSPH, DUSP16, FAM107B, FILIP1, SNX2, RASAL2, SAR1A, RBM47, JAK1, NCOR1, CD46,
ACTR2, PHF21A, ARHGAP9, CCSER2, DIDO1, LMAN1, GPRC5A, AKAP12, PITPNC1, SOCS4, EIF2S3, LYRM4, SIPA1L3, SERGEF, TMTC2, PTGR1, PTOV1, MYO9A, PIKFYVE, NT5C2, CNNM1, EPS8, ASXL2, ERCC6L2, HEATR5A,
EXOC6B, ADAM9, HGD, CACNG8, TBL1X, TPGS2, HSPD1, SMC6, EIF2AK1, CAMKMT, NF1, NEDD4, STK39, JADE1, IDE, MRTFA, HECTD1, LPAR1, EZR, MUC5B, RPS9, YTHDF3, PDE3A, ACYP2, PLD5,
SDHC, PSME3IP1, CAMSAP2, KLHL23, S100A10, C2CD5, MAPK6, ZFYVE9, TMOD3, PLCXD3, RAP1B, NFATC2IP, ELF3, BICC1, CNTNAP3B, CAMK1D, CPLANE1, ALS2, NUMB, ZKSCAN1, ELMO1, EPHA6, STRN3, TTC27, PLEKHG2,
PELP1, PTPRG, PLEKHA5, KIAA1549, EIF3A, ETV6, CACNA1D, BICRAL, TM7SF3, SCD, MTA3, GPRIN3, PSMF1, ANKRD27, CHD1, PAQR5, ERRFI1, FRMD3, SLC19A1, RABGAP1L, AKAP13, FHIT, PRKACB, MON2, JUP,
OPHN1, CMIP, MTFMT, MECP2, PRKCSH, PIAS1, TLK1, TSPAN3, MKLN1, AHI1, BCAR3, TTC19, ANKFY1, ENOSF1, CNTNAP3, CSGALNACT1, ZNF704, TBC1D8, CHD9, AUTS2, KYNU, DNM1, PCNX4, SFXN5, LDLR,
COG5, FADS2, MPG, PAPPA, HADHA, ITFG2, MALT1, CYB5B, TMEM65, C5, ANKH, MLPH, ETFA, PRKCE, LUC7L3, ZNF33A, SUCLG2, FGD6, KIF2A, KMT5B, TAOK1, CDK7, KRT81, RAP1GAP2, NLN,
ATP6V0A1, KIAA0319L, ST3GAL3, RPS8, EEF1B2, TAX1BP1, GPBP1, RPL19, ABL2, SUMF1, SYNJ2, GLIS3, WAC, UNK, JMJD1C, PCMTD1, KIF13A, RPS12, YTHDC2, PRKX, SHTN1, TCF12, BAZ1B, USP37
